# Busulfan_HS-578T

Organism: Homo sapiens
Source: Harmonizome dataset Tahoe Therapeutics Tahoe 100M Perturbation Atlas
Set type: drug perturbation
Association: gene-drug perturbation associations by differential expression of gene following drug perturbation
Measurement: gene expression by RNA-seq

Busulfan perturbation in HS-578T cell line (Tahoe Therapeutics)

Increased expression (100):
FN1 IGFBP3 PABPC1 CXCL8 PLOD2 ATP13A3 VCAN HSP90AB1 ITGB1 TPM4 IL6ST ITGA2 POSTN LDHA LOX ASPH COL3A1 CALU VEGFC ENO1 TFPI SLC4A7 COL1A2 NKAIN3 PJA2
DPYD YWHAZ NPM1 SAMD9 HSP90AA1 HYCC1 CANX SPAG9 SQLE BZW1 P4HA1 HMGA2 CD44 FAT1 PIEZO2 CTNNA1 NFKBIZ HMCN1 SPARC DCBLD2 FTH1 ARHGAP29 RAD21 NR3C1 CALM2
DST KIF5B LAMB1 YWHAE ELL2 RLF UACA NCKAP1 PPP2R2A LAMC1 ATL1 FXR1 ANTXR2 TFG TOP2A ANXA2 SOD2 EDIL3 USP3 ICAM1 YWHAQ ERBIN PSMD14 GNAI3 TMEM123
TXNRD1 JAK2 COL12A1 NPEPPS PRKDC NBAS HNRNPU NAMPT PCM1 HSP90B1 PARP14 BHLHE40 WWTR1 ARRDC3 TMSB4X TRIP12 FNBP1L LMAN1 KPNB1 TAOK1 SEPTIN7 SDCBP CAVIN1 HMGCS1 STC1

Decreased expression (100):
NDRG1, MT2A, TMSB10, COL5A1, CDH13, TRIO, VEGFA, KCNMA1, GAPDH, JARID2, COL7A1, TGFBI, HSPA5, COL1A1, EXT1, COL6A2, GBE1, FTL, AGAP1, RUNX1, PLEC, CMIP, MYH9, COL6A1, NAV1,
PDE10A, RPL35A, RPS19, HLA-B, CALR, ATXN1, MARCKS, S100A9, MT1X, KDM4B, IFI6, RPS8, PRELID2, PSD3, CADM1, FNDC3B, PFKFB4, RPS6, ANKRD12, RPL23, SEMA5A, SUPT3H, RPL36, RPLP2, STC2,
HM13, TIMP3, EGFR, TIMP1, PDIA5, ITPR1, ZSWIM6, TPT1, ENO2, RBMS3, TMEM158, SETD5, MTSS1, EPHB1, HSPG2, CAMTA1, ACTG1, PTPRF, RPL31, LMNA, P4HB, SLC22A23, RPL28, TBC1D22A, LGALS1,
NCOR2, SQSTM1, B2M, RPS21, SMYD3, GRB10, CABIN1, SEC61A1, DGKI, RRBP1, TNS1, PTMA, RNF220, MYO9B, IARS1, KCTD16, NAV2, RPS17, ANKRD11, SLC24A3, RPS12, GPC6, LRRFIP1, MAGI2, FNIP1
